Organism: Mus musculus
Source: Enrichr library RNAseq Automatic GEO Signatures Mouse
Set type: genes differentially expressed between conditions of a GEO RNA-seq study

Up-regulated or higher (250):
Ephx3, Ifitm3, Blmh, Cpm, F11r, Pde12, Ranbp1, Tpi1, Slc37a2, Nrarp, Zc3h12a, Slc39a6, Hs3st1, Ero1a, Flg, Defb6, Mpp7, Set, Ceacam19, Kif15, Sprr2b, Rptn, Chi3l1, Acp3, E2f8,
Aqp3, Sprr2a3, Cfl1, Cct5, Nucb2, Tgm3, Slc5a8, Sec61g, Csnk1a1, Dstn, Ola1, Tomm6, Uqcrq, Uchl3, Plk1, Wfdc12, Slc7a11, Jpt1, Egln3, Cenpe, Bzw1, Pdia3, Krt1, Atp12a, Rangap1,
Hspd1, Elovl1, Atp6v0a4, Serpina9, Galnt6, Smc4, Csta1, Nusap1, Dkc1, Top2a, Cdsn, Calm4, Mrpl12, Psat1, Stat3, IL1F9, Gramd2b, Kpnb1, Dusp7, Rars1, Ran, Dsc1, Ckap2l, Hspa5, Ppa1,
Dusp5, Pfkl, Slc13a3, Ywhaz, Dsg3, Prmt1, Rrm2, Rpl27a, Gjb2, Casp14, Cct8, Nme1, Pa2g4, Hmgn1, Mthfd2, Alox8, Klk13, Lig1, Aox4, Glrx, Npm1, Ldha, Cwh43, Igsf3, Gpr15lg,
Ccna2, Krt16, H2az1, Eif4e, Mybl2, Hnrnpa3, Snrpd1, Paox, Kif23, Lgalsl, Sars1, Enah, Nubp1, Nsun2, Ier5, S100a9, Tcp1, Rad23b, Ncapg, Tuba8, Pla2g4b, Eme1, Hbegf, Serpinb3a, Tiparp,
Lypd5, Klk7, Kif2c, Ammecr1, Ptges3, Gm10053, Shmt2, Ehf, Ndufc1, Eif2s2, Slc5a1, Nop10, Polr2l, Gsdma, Serbp1, Rel, Foxm1, Ttk, Rbm3, Fabp5, Ahcy, Degs1, Ccnb1, Ptges, Cd44,
Stfa3, Nfkbiz, Calr, Snrpg, Alyref, Kif11, Gm9797, Il36rn, Cenpf, Calm1, Tacc3, Eif1ax, Gpd2, Mcm3, Gsdmc, Crispld2, Aspm, Endou, Avpi1, Smc2, Clec4a2, Nhp2, Ska1, H1f5, Psma7,
Cyp51, Hnrnpab, Hk2, Tpx2, Tubb5, Ddx21, Ca13, Serpinb3b, Atrip, Eprs1, Il1rn, Mall, Uba1, Ccnb2, AI661453, Higd1a, Mrpl17, Timm13, Mki67, Cltc, Slc16a1, Sla2, Eif3c, Kif20b, Krt6a,
Klk9, Hmgb2, Serp1, Gk, Knl1, Sgo2a, Mcm7, Slc2a1, Cdca3, Lad1, Pdap1, Prc1, Sgo1, Teddm3, Tdg, Sub1, Gja1, Sdr9c7, Dynll1, Serpinb12, Ckap4, Gm13167, Sprr2a2, Rpn1, Rab11a,
Dhrs9, Klk11, Pla2g4e, Wfdc5, Il36a, Psmd6, Twf1, 6430548M08Rik, S100a14, Ubxn11, Cdk1, Plet1, Emd, Vstm5, Hmmr, Cd24a, Eef1d, Smox, Atp6v1a, Pgk1, Arf6, Eef1g, Dbnl, Klk6, Pclaf

Down-regulated or lower (250):
Rab11fip4, Ccdc136, Corin, Ccdc80, Gm14391, Mpz, Svil, Igf1, Emx2, Tbx15, Dach1, Wif1, Kmt2a, Smoc2, Sspn, Cmya5, Bbox1, Itpr1, Zbtb16, Tll1, Angptl7, Mfap4, Pde4dip, Arhgap20, Gucy1b1,
Myh10, Pard3b, Ckm, Cd55, Nkd2, Klhl31, Tfap2b, Nbea, Arhgef28, GM10800, Tnik, Arhgef26, Paqr7, Socs2, Tpm1, Ca3, Ar, Mylpf, Tasor, Lmod2, Gm10600, Kif21a, Plpp3, Trim2, Itih5,
Dapk1, Tbc1d17, Cd34, Lrba, Pbxip1, Myoc, Trf, Mylk4, Naaladl2, Ppara, Ccpg1, Ninl, Aspn, Cd59a, Tnnc2, Dapl1, 3425401B19Rik, Utrn, Igfbp5, Plac9, Tnrc6a, Kctd12, Samd4, Gem, Xirp2,
Mef2c, Selenop, Col27a1, Ptprd, Tshz2, Sema3d, Fgfr2, GM10719, Zhx3, Tsc22d3, Col6a1, Setbp1, Trim56, Klf9, Aff1, Cttnbp2, Synpo2, Tmem164, Tgfb2, Des, Myh1, Zfp652, Alox12e, Pam, Cdkn1c,
Gpnmb, Thra, Map1b, Npnt, Zbtb4, Kank2, Scin, Tnrc6c, Micu1, Abi3bp, Plscr4, Zfhx4, Ahnak2, Ablim3, Limch1, Nuak1, Nexn, Tcf4, Filip1, Akap17b, GM21962, Dst, Hsd17b11, Txlnb, Zer1,
Neb, Ryr1, Map4, Dcn, C3, Nfic, Kcna1, Auts2, Sparcl1, Zfp30, Krt15, Chd6, Chp2, Pik3r1, Ogn, Gsn, 9330159F19Rik, Zfp318, Asap2, Hivep2, Itgbl1, Tnni2, Cacna2d1, Cep85l, Tmod2,
Mme, Zrsr2-ps1, Cdc42bpa, Fgfr1, Thsd7a, Syne1, Ankrd23, Nrep, Gm5898, Krtap3-2, Igf2, Dlc1, Peg3, Col1a2, Synm, Npr3, Timp3, Tnnt1, Tenm3, Chst15, Atp2a1, Tnmd, Cnmd, Gm42927, Tmem229a,
Prss23, Smtnl1, Cyp4v3, Angptl1, Zc3h6, Btc, Bicc1, Gm31663, Tut4, Gabbr1, Fn1, Dmd, Camk2n1, Flg2, Tnnt3, Myh3, Ghr, Xpc, Cped1, Zfhx3, Nbeal1, Cgnl1, Gm42669, Phactr2, Col14a1,
Cacna1e, Hrc, Nrap, Abca5, Lmod3, Myh4, Adgrf5, Nr3c1, Col1a1, Myom1, Ttc28, Mybpc1, Pak3, Trdn, Ttn, Myom2, Gucy1a1, Tcea3, Myh7, Phldb1, Add3, Ptpn21, Lama2, Kcnc1, Rbfox1,
Il11ra1, Msx1, Serpinf1, Aff3, Crebrf, Smarca2, Tnnt2, Itpr3, Zeb1, Dcaf6, Zbtb20, Pcolce2, Jph1, Cbfa2t3, Rabep2, Ptpn14, Atp1a2, Sptbn1, Ago4, Ecm2, Gm973, Pkd2, Slc24a3, Dpt, Arrdc3

Gene list: Commensal Skin Fungi Psoriasiform GSE144850 1
Study: GSE144850
